Organism: Homo sapiens
Source: Harmonizome dataset LINCS L1000 CMAP CRISPR Knockout Consensus Signatures
Set type: gene perturbation
Association: gene-gene associations by differential expression of gene A following perturbation of gene B
Measurement: gene expression by L1000 assay

Increased expression (250):
MTUS1 MBD1 MAP7 CD40 ALDH1A1 CLU BMP4 CPE TCIM KRT18 EEF1A2 SSBP2 TMEM176B IGFBP2 TFF1 FABP4 STXBP2 RGS5 MGLL CA2 AQP1 PLA2G2A ITIH5 CHN2 CDC20
PDZK1 S100P PDGFD XPO7 TSPAN8 OXA1L CD99 SELENOP RGCC AKR1B10 FILIP1L CLEC3B KLF4 IMPA2 PBX3 CXCL14 HHEX PDK4 MYBL2 NID1 AMDHD2 FGL2 PDGFRL MYO5C ACTB
COL18A1 PCSK1 RNASE1 VWF L1CAM SMCO4 CXCL6 SELE H1-10 SMC1A IFI27 TCTA SERPING1 CDH5 COL9A3 FIS1 KHDRBS3 RNF167 GSTT1 ENPP2 CFH CDIPT HYAL1 ATF3 CST3
ABLIM1 INSR EFNA1 MYO1D ADGRG6 ETS2 PCSK5 FHL1 MYL9 CD36 SERPINB6 CPVL SULT1A1 OSR2 CFD QPRT LAMA2 AHNAK2 RBPMS RET PITX1 A2M DNAJC12 APOA1 EPHX1
ANG KLK11 ADGRG2 CLTB CRIP2 RAP1GAP2 PGD COQ8A RAPGEF5 PLVAP CPS1 HSPA2 ARG2 GULP1 PLXND1 TNIP1 PON3 GPX3 GPC4 TIE1 TRIB3 CRABP2 VAMP8 VPS72 TM4SF1
PRDX2 POR PRMT1 ATP6AP1 F13A1 TFAP2C ALDOB IRAK1 RABAC1 ACAA1 GREM1 PPL FBLN5 KLF6 CHAC1 RASSF2 COBLL1 GCH1 ACOX2 FOSB ADH1B SLC25A6 HSPA6 GATM GAL
RNASEH2A MFAP4 SDC2 H1-0 TAGLN2 CHGB S100A14 DAXX BCAP31 FRAT2 ETFB TSPAN15 MMP2 BST2 LGALS4 CHGA FLNA FRY AOC3 NPY1R ZBED1 AURKB PAN2 UBA1 COL15A1
ACKR3 EMCN INPP5A CEBPA SCNN1A PRMT5 MFAP5 TNS1 REG3A AKAP12 SST CXCL12 KAZN FNBP1 RNF130 PRPF8 NR4A2 KIF2C KLK10 ASS1 SHMT1 STK10 LPIN1 EIF4EBP1 IL15
CDCA4 MID1IP1 MCL1 HSPB8 MST1 FOXF1 SLC12A7 HYOU1 DALRD3 XIC SLC12A2 C1QA NUCB1 PDLIM2 DEFB1 KRT8 POLR2D FARSA AQP3 DES CBS AGTR1 SORBS1 SPINK2 NMU
DAAM2 KMT2A LMCD1 GNAI2 EPB41L3 ATP5F1B GPC3 TUFM RPL10 RFC2 PDE2A ACADVL DPT G6PD GSTM3 MCAM ABCA8 GSTP1 CAVIN2 ASF1B MAZ TWF2 CX3CL1 TUBB2A CAPNS1

Decreased expression (250):
CDH3 ENC1 TMEM158 RGS4 POSTN CD9 MMP9 VEGFA CA12 IKBKE WIF1 PITX3 AMIGO2 CNN3 MMP1 CHI3L1 SATB2 VTCN1 CYP1B1 CXCL8 EIF1AY TNC NUDT11 ADM BAMBI
PRKCB HAS2 LGALS3 RPS4Y1 PTK2B SMYD3 KRT15 ADAM9 NAMPT GALNT1 P4HA1 NFAT5 PTN BPIFA1 HS2ST1 PDGFC TRIB2 CD48 THAP12 PRAME PTP4A2 NT5E KRT14 ABCC4 LXN
SPRY2 EMP1 BEX1 PHACTR1 CCL20 SLC26A2 MBOAT7 PPBP INHBA GALNT10 UGCG MET CAPN2 S100A8 GSAP CEACAM8 SNAI2 KDM5D LGR5 PDP1 THBS1 IPO13 DEFA4 LBH CHST2
MAD2L1 ANXA1 SLC14A1 PRG2 PLOD2 SERPINB2 ATP6V1D EVI2A CYBB TFPI2 HTRA1 LAMP5 GSPT2 CEMIP KRT5 PENK GFAP DLD ALOX5 FHOD3 GBE1 LRP8 PRKAR2B SH3BGRL CDK14
JAG1 MFAP3L VCAN AK5 PNMA2 FTH1 UXT ELOVL5 NIPSNAP2 KRT19 B4GALT5 TIPRL LIF CD59 EMP3 MICAL2 ADORA2B GJA1 CAPZA2 BCHE PPP3CB SLC2A3 PTGES BCL2A1 SCN3A
RUBCNL GADD45A S100A12 EMX2 TEX30 ARL4C TSPOAP1 SRGN COL6A3 NAV3 ATP13A3 NPC2 CEL MPC2 DDAH1 RAP2A DDX3Y SMURF2 CCND2 DUSP2 IFI6 CXCL13 RRAS2 NFATC3 BAG2
GNG11 MAGED1 GPR88 HLA-DQA1 LTBP1 SPRED2 CTBS DOK5 GMFB PHTF2 AP3M2 ZNF124 IL1RAP DCK CDC42EP3 DCAF6 PIGK BTG3 APOBEC3G SLC25A24 PAK1IP1 TSPO NPR3 MYBL1 LPXN
SMS SCD5 ARMCX1 RFK PLAAT4 RAP2B VAV3 PIK3R1 NEO1 ATXN10 TPST2 MMP8 H2BC5 DCT GOLIM4 DEPTOR HDDC2 NEK7 CTSB MYBPC1 EFHC2 FAM3C GLO1 DPP6 WT1
TSPAN7 ARHGEF9 KCNJ15 EYA2 ACTR3 SSX2IP UAP1 MGAT2 BPI PFDN4 HSD17B12 IPO5 SCRG1 RGS10 IKZF1 SOCS5 CKAP2 CLINT1 MYOF TMEM14A CSRP3 UPK1B SRPK2 EIF4A2 NEDD4
TMEM38B PLCB1 CHI3L2 HSDL2 GCLM GALNT3 ZCCHC10 TIMM17A DLEU1 CD44 RSF1 TP63 SCPEP1 TRAPPC6A SEMA3C PID1 PCTP SERPINE2 HDAC9 ENO2 CAPN3 PHYH SIPA1L1 DLX5 CEACAM1

Gene list: MRPS18A
mitochondrial ribosomal protein S18A. Mammalian mitochondrial ribosomal proteins are encoded by nuclear genes and help in protein synthesis within the mitochondrion. Mitochondrial ribosomes (mitoribosomes) consist of a small 28S subunit and a large 39S subunit. They have an estimated 75% protein to rRNA composition compared to prokaryotic ribosomes, where this ratio is reversed. Another difference between mammalian mitoribosomes and prokaryotic ribosomes is that the latter contain a 5S rRNA. Among different species, the proteins comprising the mitoribosome differ greatly in sequence, and sometimes in biochemical properties, which prevents easy recognition by sequence homology. This gene encodes a 28S subunit protein that belongs to the ribosomal protein S18P family. The encoded protein is one of three that has significant sequence similarity to bacterial S18 proteins. The primary sequences of the three human mitochondrial S18 proteins are no more closely related to each other than they are to the prokaryotic S18 proteins. A pseudogene corresponding to this gene is found on chromosome 3p. Alternative splicing results in multiple transcript variants.[provided by RefSeq, Jul 2010] (NCBI Entrez Gene Database, 55168)
Link: https://ncbi.nlm.nih.gov/gene/55168
